Organism: Mus musculus (genes given as human orthologs)
Source: ChEA3 benchmark signatures
Content: genes that go up after a single transcription factor is knocked out, knocked down or overexpressed (GEO study)

Genes (225):
ABCA5, ABCB4, ABHD16B, ACTA1, ACTA2, ADAMTS20, AKAP5, AKR1B10, AMOT, ANG, ANKRD35, ANO5, APOA2, ARHGDIB, ARHGEF19, ARL8A, ART4, ASNS, ASTN2, ATF3, ATP13A3, ATP8A2, AURKAIP1, B3GALT2, BBS2,
BMP5, BTG2, CCBE1, CCDC184, CCDC68, CCDC8, CCDC80, CCDC91, CCND2, CD109, CD200, CD9, CILP, CLIP4, CNKSR1, COL14A1, COL1A1, COL1A2, COL3A1, CPA3, CPE, CTSK, CWC22, CYFIP2, CYP39A1,
DDHD1, DPYSL3, DRD2, DSEL, EDN3, EIF5A2, ENPEP, EYA1, FAM81A, FAP, FCGR3A, FGL2, FHL3, FLNC, FRZB, GABRA1, GAS5, GASK1B, GAST, GOLM2, GPR137B, GRM1, H2BC21, HADH, HAMP,
HCN1, HERC6, HSD17B7, HSPB1, HSPE1, HSPH1, IER5, IFIT1, IFIT2, IFIT3, IGSF9B, INMT, INTS7, JOSD2, KCNA4, KCNJ11, KCNMB1, KCTD16, KLRC2, KMT2E, KPNA2, KRT6A, LAMC2, LBP, LCE1C,
LGR6, LIMS2, LMNTD1, LMO2, LPCAT2, LRRC55, LRRCC1, LSM3, LYNX1, MAN2A2, MAP1A, MAP2K6, MAP6, MCM6, MEST, MFAP4, MFAP5, MGST1, MIR301B, MIR383, MIR487B, MKX, MMRN1, MR1, MRAP2,
MYBPHL, MYH7, MYL4, MYL7, MYO7A, MYOT, N4BP2L2, NAP1L2, NEK3, NHERF4, NIBAN1, NLRC3, NOX4, NPPA, NPPB, NR4A1, NR4A3, NRN1, NRSN1, NXPE4, OAS2, OTUD1, P4HA1, PACSIN1, PCOLCE2,
PCP4L1, PCSK6, PDE7B, PDE8A, PGAP2, PHLDA1, PHLDA3, PKDCC, PKIG, PLAAT1, PLEKHO1, PLET1, POSTN, PPM1E, PRKCQ, PRND, PRXL2B, PTK2B, PTPRN2, PTS, PXYLP1, PYHIN1, RAB6B, RELL1, RFTN2,
RGS7, RIMS2, RNASEL, ROBO2, RORB, RPS6KA2, RTN4RL1, SASH3, SCN4B, SDC4, SH3GL2, SHISA4, SIK1, SIPA1L1, SIX1, SLC16A12, SLC16A7, SLC38A1, SLC7A1, SLC9A3, SLIT2, SNAP91, SNORD53, SNUPN, SORCS2,
SPARC, SPRR1A, SPTA1, ST3GAL2, SVEP1, TGFB2, TGFB3, THBS1, THBS4, TMEM109, TMEM163, TMEM176B, TMEM196, TNNI3K, TRAPPC2L, TRAPPC4, TRIM5, TRPM3, TSPAN5, UCHL1, USP40, VASH2, VEGFD, VSIG4, XIRP2

Experiment: GATA6 KO MOUSE GSE52317 CREEDSID GENE 357 UP
